# NPM1

Organism: Homo sapiens
Source: CM4AI KOLF21J CRISPRi Gene Perturbation Atlas, Harmonizome

Up-regulated genes (336):
AADACL3, ABCD1, ABCG4, ACAN, ACER2, ACTL10, ADAM21, ADAM7, ADAM8, ADIRF, AGPS, AIFM3, AKAP14, ALDH1A2, ALX1, ALX3, AMER2, ANKS4B, AQP8, ASB11, ASB5, ASCC3, ATP10B, B3GNT3, B4GALT5,
BCLAF1, BRINP2, BTBD18, C16orf54, C1orf87, C22orf42, CA1, CA7, CABLES2, CALCOCO1, CALHM2, CALM2, CARMIL3, CARNS1, CASQ1, CATSPERQ, CCDC152, CCDC197, CCDC78, CCDC9B, CCN3, CCNA1, CCR6, CD209, CD36,
CDC20B, CDH17, CELA2B, CFAP141, CFAP157, CFAP276, CFAP47, CHEK2, CHRFAM7A, CHRNB2, CHRNB3, CIMAP1D, CLDN19, CLDN22, CLEC2L, CMTM5, COLEC11, CORO6, CPVL, CRACD, CRIP1, CRYBA4, CRYGN, CT55, CYP26B1,
CYP2D6, CYSRT1, DCST2, DDTL, DDX47, DDX53, DERPC, DGKG, DKK1, DLX2, DND1, DOCK6, DPY19L2, DSCAML1, DUSP29, DVL2, DYNLT5, DYSF, EBLN1, EFHB, EFNB1, ELOVL2, EVI2B, F2RL1, FAM13C,
FAM181B, FAM3D, FBN2, FEZ1, FIBIN, FLI1, FLRT1, FRAT1, FSCN3, FXYD1, FZD9, GABRA2, GABRD, GADD45A, GDPD3, GHRHR, GJD3, GMNC, GNG8, GOLGA6C, GPC3, GPR149, GPR26, GRIN3B, GSTT2,
GUCY2F, GYPB, GZMM, H4C1, H4C2, HBQ1, HCST, HES4, HHAT, HLF, HLX, HMGN4, HNRNPU, HPCAL4, HPX, HYOU1, IFIT1B, IGFL4, IGSF5, IL1A, IL22RA1, IL5RA, IMPDH1, IMPG2, INSL6,
INSYN1, IRX1, ISG20, ISM2, ITGA10, ITGAX, ITGBL1, IYD, JOSD1, KCNA6, KCNQ1, KCNQ4, KCTD21, KLC1, KLF5, KLRF1, KRT222, LAMA4, LCP1, LGALS4, LGALS9, LIMS2, LMX1B, LRRC10B, LRRC43,
LRRC66, LRRIQ1, LRRIQ4, LRTM2, LSM11, LSMEM1, LTF, MANBAL, MAP1LC3C, MATN2, MED4, MPI, MRM1, MS4A12, MTF1, MTHFD1L, MUC12, MYL11, MYLK4, MYOT, NECTIN4, NEURL2, NHLH1, NIBAN3, NKD1,
NPIPB9, NR2F2, NR4A2, NTN4, NUTM2B, OPRL1, OR52A1, OSCAR, OTOS, PAICS, PAK3, PARP15, PARVG, PATJ, PATL2, PCDHB4, PCNX2, PEX12, PGBD4, PI15, PIGP, PLEKHD1, PLPPR5, PNLIPRP1, PNPLA7,
PRDM16, PRPF38A, PRR35, PSORS1C1, PTGER3, PTMS, PTPN14, PTPN7, PTPRH, PTPRN2, RAET1L, RAG2, RASGEF1C, RBM33, REELD1, RFX8, RGPD4, RNASE6, RNF115, RNF20, ROCK1, RRS1, RSAD2, RTBDN, RTN3,
RUFY4, RWDD2A, SAXO4, SCN2A, SCN4A, SCN4B, SERINC1, SERPINF1, SERPINI2, SHISA9, SIX1, SKOR2, SLC12A8, SLC25A34, SLC28A1, SLC30A2, SLC4A1, SLC5A9, SLC6A13, SP1, SPACA1, SPMAP2L, SPMIP4, SPNS2, SPTBN5,
SRL, SSH2, STAT5A, STEAP2, STK11IP, SULT1E1, SUMF1, SVIP, SYTL5, TAFA1, TAPBPL, TEPSIN, TEX48, TEX53, THSD8, TIGD3, TIMD4, TIMM8B, TINCR, TLR4, TM4SF5, TMC6, TMEM225B, TMEM229A, TMUB1,
TNFRSF14, TNNI1, TPPP, TRA2A, TRIM17, TSHR, TSPYL4, TTC16, TTC9B, TXLNB, UCN, UPB1, UTP20, UTS2, UTS2R, VEGFD, VSTM5, WDR64, WDR72, XK, ZAR1L, ZC2HC1C, ZFYVE28, ZIC1, ZNF135,
ZNF311, ZNF37A, ZNF404, ZNF436, ZNF486, ZNF566, ZNF581, ZNF653, ZNF692, ZNF773, ZNF830
